Organism: Homo sapiens
Source: Enrichr library LINCS L1000 Chem Pert
Set type: genes differentially expressed after treatment with a drug or compound
Resource: https://clue.io/

Up-regulated or higher (36):
ADA ADH5 AKIRIN2-AS1 AKR1A1 ARHGAP28 ASRGL1 BIRC2 C2CD5 CA12 CAPN10 CBLL1 CCDC91 CDC14A CLEC4A CYP51A1 DSG2 EBP EDA EIF4G3 ETV2 FRZB FZD9 HIGD1B HK1 HNRNPA3
HUS1 IL22RA1 ITGB5 JUN NAXD NEU2 NOTCH1 PGRMC1 PKP3 TRIM13 XK

Down-regulated or lower (47):
- AIP (AHR interacting HSP90 co-chaperone)
- ALX3 (ALX homeobox 3)
- AOX1 (aldehyde oxidase 1)
- AP1M2 (adaptor related protein complex 1 subunit mu 2)
- APOBR (apolipoprotein B receptor)
- ARF1 (ARF GTPase 1)
- ATG2B (autophagy related 2B)
- ATP6V1D (ATPase H+ transporting V1 subunit D)
- ATXN7L1 (ataxin 7 like 1)
- AURKA (aurora kinase A)
- CACNA1I (calcium voltage-gated channel subunit alpha1 I)
- CASP3 (caspase 3)
- CD84 (CD84 molecule)
- CDC42EP2 (CDC42 effector protein 2)
- CHMP6 (charged multivesicular body protein 6)
- COBLL1 (cordon-bleu WH2 repeat protein like 1)
- CPNE6 (copine 6)
- CUL9 (cullin 9)
- DICER1 (dicer 1, ribonuclease III)
- DPP6 (dipeptidyl peptidase like 6)
- DSCC1 (DNA replication and sister chromatid cohesion 1)
- EED (embryonic ectoderm development)
- EML3 (EMAP like 3)
- EPHA3 (EPH receptor A3)
- FAM149B1 (family with sequence similarity 149 member B1)
- FAM153A (family with sequence similarity 153 member A)
- FAT1 (FAT atypical cadherin 1)
- FKBP4 (FKBP prolyl isomerase 4)
- GABRE (gamma-aminobutyric acid type A receptor subunit epsilon)
- GAS2 (growth arrest specific 2)
- GPAA1 (glycosylphosphatidylinositol anchor attachment 1)
- HLF (HLF transcription factor, PAR bZIP family member)
- HLTF (helicase like transcription factor)
- HSPA1A (heat shock protein family A (Hsp70) member 1A)
- IFNA2 (interferon alpha 2)
- IQGAP1 (IQ motif containing GTPase activating protein 1)
- IREB2 (iron responsive element binding protein 2)
- LAX1 (lymphocyte transmembrane adaptor 1)
- LPGAT1 (lysophosphatidylglycerol acyltransferase 1)
- MACF1 (microtubule actin crosslinking factor 1)
- MRPL19 (mitochondrial ribosomal protein L19)
- RXYLT1 (ribitol xylosyltransferase 1)
- SGF29 (SAGA complex associated factor 29)
- SH3BP5 (SH3 domain binding protein 5)
- SMNDC1 (survival motor neuron domain containing 1)
- TNIP1 (TNFAIP3 interacting protein 1)
- ZMYM2 (zinc finger MYM-type containing 2)

Gene set: CPC014 HT29 6H-s1042-10.0
